Organism: Homo sapiens
Source: Enrichr library LINCS L1000 Chem Pert Consensus Sigs
Set type: genes differentially expressed after treatment with a drug or compound
Resource: https://maayanlab.cloud/sigcom-lincs/#/Download

Up-regulated or higher (249):
ETS1, SIGMAR1, KRT15, MYBL2, TFDP1, PUDP, CTSZ, NUP93, CLU, STMN2, FBLN1, AQP3, NETO2, DNAJA1, RAD51, CRELD2, HCK, MCL1, MCM10, SLC39A8, LY6E, TMX2, RGL1, NPTX2, NEDD9,
CDC6, CBS, DENND1B, KRT5, FBP1, BAZ1A, FKBP5, EXO1, SLC7A1, RFC4, HSPD1, ROBO1, SYNCRIP, AOC1, ATAD2, ACP2, ZW10, MSH6, PTDSS1, EFHD1, LHFPL6, NRP1, TACSTD2, GNA13, FBXO21,
TM4SF1, SNAI2, EMP2, MMP19, XPO7, CCNB1, HSPH1, NEFH, OAS2, HSD11B2, FGFR3, MX2, POLE2, CEACAM6, CXADR, COL11A1, TFRC, LPAR6, EHD3, TRIP13, CHN1, MXRA5, BEX3, MELK, NCAPH,
ABCG2, SNAP25, TIMM8B, TOX, A2M, IFI16, TXNDC15, PIK3C2B, SCG3, RAPGEF5, DARS2, IFI44L, KIF2C, EDNRB, CRABP1, SRPRB, MX1, TMEM50B, THY1, RRM2, CDC25A, L1CAM, HNRNPAB, CDH1, PCOLCE,
IVNS1ABP, JADE2, CDK2, CALML3, BZW2, TFAP2C, GPM6B, SDF2L1, KRT19, RAB21, BLM, ADIRF, IFI27, MARK1, TLR4, HACD3, KCNJ16, GINS1, NTRK2, RGS4, MRPS16, SLC37A4, RIPK4, SLC2A3, KRT14,
E2F2, CSE1L, ID3, POLD1, IFIT1, PF4, COL6A3, KRT13, IGFBP4, SOBP, SHCBP1, CXCL12, FMO1, POLD3, SDC1, MMP12, CMAS, NEBL, FCN3, TFAP2A, SRM, NID1, BHLHE41, TP63, GOLT1B,
CAMK2N1, TRIM29, CX3CL1, ATP1A1, NEFM, CHGB, ATF5, TIMP3, FGFR2, FABP1, GRB7, CEACAM7, TBL1XR1, SPRR3, IGFBP2, VPS72, ARHGEF40, CDC45, MAL, PBK, CAST, PPP2R1B, BST2, RFC5, CHEK1,
GBA3, POU2AF1, DEFB1, PDIA3, PRR5, FEN1, MCM3, PPP2R2B, CXCL14, RFC3, CCT5, NDNF, ZNF232, TNS3, DCUN1D4, TBX3, TIMM17B, PCSK1N, OLFM1, XBP1, VCAM1, MME, WNT5A, CRABP2, FKBP11,
GINS3, PPBP, INA, PDGFRA, CCNE2, IFI44, PAPSS2, PRKD3, NPTX1, TAF9B, TMEM14A, FGFBP1, FRZB, CBR3, CYP4B1, SLCO3A1, FHOD3, MAFB, CASP1, LUM, SCGB2A2, U2AF1, SPARCL1, ABCB1, EML4,
SLC43A3, THBS1, SPC25, COL6A1, BRCA1, ADGRG6, COBLL1, PLEKHA5, ZNF586, IL1R1, ENDOD1, PLXNA1, CDC7, EGFL6, MAB21L2, TSLIG3A, VSNL1, DTL, PEG10, CEACAM1, GZMB, RBP4, SEMA5A, SLPI

Down-regulated or lower (242):
MINDY1, AGT, TMEM123, KLHL41, PLS1, TENT5A, RNF103, CHI3L1, PDPK1, MYL5, MYL1, ACSL1, TNNT1, LGALS2, ANKZF1, NPC1, TIMM9, CHMP3, ANXA4, PLIN3, CNIH1, GADD45A, NPC2, KLK11, LOX,
CSNK2A2, CRLF1, ACVR1, CDC34, UGCG, TFF1, TUBB6, WASL, UBL3, SIRT3, MICU2, NIPSNAP2, WASHC4, ACYP2, BRD4, ARG1, SLC19A2, MLF1, MAGEB2, TNFSF9, KDM5D, LGALS1, DES, F5, TGFA,
MCUB, STAP2, S100A12, RPS4Y1, EFHC1, DMPK, COQ8A, MN1, PDLIM3, CTNNBIP1, FYB1, ME1, HLA-DQB1, KIF5B, KRT23, SMPX, PPP1CB, ACOT9, FLNC, SCD5, DSE, MS4A3, TGFBI, GALNT7, TIMP1,
CTSH, GPX4, IL32, REV3L, SUB1, PROM1, HLA-DQA1, IER3, TMEM231, ITPR3, FIS1, IPO13, CASP8, TMEM158, TPSB2, MYOF, NACC2, SULT1C2, F2RL1, VPS13C, AKR1C3, CYTH1, PILRB, ACTA1, FAM117A,
MLXIP, CCL20, NUPR1, GDF15, RFK, HP, GPATCH8, IKZF1, GPSM3, ACTC1, MGLL, DNALI1, SPAG1, PCBP2, CDC25B, CUL7, ANKRD36, TPSAB1, HACD1, CCNB1IP1, RCBTB1, LTF, DAPK1, ACTN2, POLR1D,
EMP3, MYO6, SLC44A4, MYH3, F3, CD55, IL18, P4HTM, CDKN1A, NEK11, RHOBTB3, TNIK, ATG14, PDGFC, TCTN1, RNF6, ALDH2, GCA, RPL36, HSPB8, ZNF518A, AHI1, MAP2K2, HMOX1, SELL,
PPP1R15A, DNAJB6, CASQ2, CLGN, CITED2, CA12, TTN, MNAT1, CD99, KDM3A, PXN, LRIG1, DSC1, SRPK2, ARL5A, MYL6B, ANKRD11, ZMAT3, S100A6, PCMTD2, PBXIP1, PPP1R2, TLK2, TOM1L1, NQO1,
NMT2, GOLM1, SERPINB9, DGKD, AGAP1, LTA4H, RSL24D1, GNG10, SERPINB7, MYRF, ACTN1, CFB, CEMIP, ATP6V1G1, AK1, MOAP1, MAP7, CNPY3, TPPP3, MLPH, TSNAX, CREB1, PPP3CB, RAB40B, FHIT,
PLEKHB1, MAP3K8, STK38L, RORA, SOD2, MAP1LC3B, DNAJB14, PHYH, SERPINE2, CXCL8, CDK7, IRS1, SHTN1, CCNG2, CKS2, LIF, PRSS8, VAT1, PHACTR2, BBOF1, RRAGC, RPS17, SLC7A11, SMARCD3, CCNG1,
PLAGL1, MARCKSL1, AMPD3, REPIN1, PLOD2, YPEL5, KCTD5, GPX3, CYFIP2, PIK3IP1, LCN2, CKM, LRBA, CAP2, ANXA3, ANKRD10, IFT57

Set: KIN001-242
